Organism: Homo sapiens
Source: Enrichr library L1000 Kinase and GPCR Perturbations
Set type: genes differentially expressed after knockdown, knockout, mutation or overexpression of the named gene
Resource: https://clue.io/

Up-regulated or higher (300):
DDR1-DT, TAF1, FGF18, LHX5, EYA3, MYL7, DBF4B, UCN, CSF3, NPC1, CRYBB2, FOXB1, HNF4A, MRPL20, DRD2, BAG5, ADRA1B, FAM120C, ZNF518A, GPX5, H2AC15, DKK3, KRT35, PODXL2, PNMA2,
TM4SF4, COA7, TRIM5, TOR1A, NRDE2, CYP24A1, MUSK, NR5A1, ZFPL1, C1orf105, POLR3F, BATF3, TP73, IBA57, SV2C, BCAS1, LAMA2, CHRNE, PKLR, PCDHGA11, FZD8, DHX34, HTR2A, SGCA, PLCB3,
ASAP2, TRBV10-2, LIM2, COMMD10, ABCC9, LIMD1, CHPF, USP18, TCF20, OSBPL7, RFX3, PCDHGA1, PKNOX1, PRND, ROBO4, TRD, LOC100134713, SEH1L, FICD, PCM1, FASTKD4, LCOR, HCRTR1, DBP, TNPO1,
MAU2, POM121, SLC25A30, MTRF1L, MLL4, CACNA1I, EIF3H, NLE1, PAX3, SRGN, KRT3, CLK3, SLC39A9, DLGAP1, CRISP2, HTR7P1, KNL1, PCDHA10, ONECUT2, KRTAP4-7, LOC100507164, ZNF771, BIN2, CSTF2, DNAJC4,
PMPCA, TUBA1B, CHRNB2, LOC100130741, PXMP4, CADM4, TAX1BP3, TREH, GABRP, CLCN4, HIF1AN, NSA2, RECQL5, SYT5, SLC4A5, PSEN2, CBFA2T2, SYNC, SMARCA2, PCDHA2, TRPM8, DENND5B, CEP152, CHRND, SOCS6,
SARDH, SMG9, BFSP2, FER, LMTK2, DEF6, CYBC1, PIK3R4, ZNF142, NANS, S100A13, DIAPH3, LIG4, RABEPK, KLHL22, ADGRB1, EIF3M, CBX8, DIABLO, LINC01587, CSN1S1, TECPR2, NAA60, TMEM231, CRACDL,
PAPOLG, TTF2, YBX3, PCDHB11, KLF12, HEYL, RUVBL1, WBP1L, SIN3B, SNRPD2, SIL1, GRAP2, MCCC2, GDNF, POFUT2, CES1P1, MRPL46, IL2, LINC01558, CASQ2, RFC1, PRKCH, PEX10, GTPBP1, RAB7A,
DCTN1, IL3RA, DLX2, ITGB4, KIAA0087, PAX8, LOC100131298, TPMT, KDM3A, PPP1R16B, TRPM4, GPR135, ATP9B, CLDN14, HAPLN2, TPM2, SLC30A5, CEP104, IRF3, SERP1, CCDC57, KCNH4, ZNF75D, WNT1, EEF1AKMT2,
ST20, FLI1, CRYBB3, RCBTB1, MED6, OXT, LRRC47, ANKRD1, PHF21A, KCNA4, CDKN2B, AIRE, FARS2, GRIN1, MEGF8, KHDC4, GPR137, NAIP, MAPK4, H3-4, SLC12A6, NOC3L, ZNF556, TRMT44, MAGOH2P,
CDK5RAP3, CMKLR1, TEP1, GARNL3, EFNA2, SPRYD7, ANKRD2, TOR4A, LOC100507630, TRIM3, FBXO24, CIITA, PSMD2, SYNPO2L, ATPAF2, NAB1, PRDM8, IGHA1, TAF6L, NME8, NEURL1, AKAP13, SOCS3, NAT10, APOBEC2,
FSTL4, POPDC2, OPRL1, TRPC2, LILRA3, CD300C, PIGL, AFDN, LBX1, INTS3, LYRM9, PRDM16, MARCHF5, MLLT1, IL17A, ST3GAL6, CYP7A1, RRP9, SPATA6L, IFNA16, TSPY1, SELE, MAPK8IP3, PDE4DIP, COL9A2,
YAP1, MYO9B, ART1, IGSF9B, KLRC4, FLNA, TRADD, CCNJL, RBM12B-AS1, C22orf46P, AMBN, RASGRP2, INTS9, COQ6, TOM1L1, HYDIN, PIAS2, ST3GAL2, SREK1IP1, MGAT1, EXOC7, VAMP4, NUP188, MBTD1, SIK2

Down-regulated or lower (300):
AASS, ABT1, ACADS, ACVR2A, ADCK2, ADCYAP1R1, ADNP2, AGPS, ALOX12P2, ALOX5, ANG, ANXA11, APC, ARF3, ARHGDIG, ASB13, ASCL3, ASF1A, ASIP, ATAD5, ATG10, ATXN8OS, B3GNT4, BCL2, BCL2L14,
BMP15, BRD7P3, BSCL2, BTBD18, CA14, CABP5, CANX, CAPN2, CASR, CAT, CCK, CCL16, CCT4, CDC37L1, CDH20, CDH7, CDK1, CDK10, CFL1, CHRNA2, CKAP4, CLASP1, CLPS, CNOT4, CNTN1,
COX4I1, CPA2, CPAP, CPT1A, CRABP2, CTRB2, CTRC, DAAM2, DAP, DAPK2, DGCR11, DLGAP5, ECEL1, EIF2B1, EIF4A3, ELAVL4, ELF1, EMID1, EOGT, ERGIC3, FADS1, FAM193B, FAM76A, FBXO42, FBXW10B,
FGD2, FGF23, FMO6P, FOXG1, FOXJ2, FZR1, GABRR2, GCHFR, GINS2, GIT2, GJB4, GNAS, GOLGA1, GOT2, GPC5, GPR12, GPR21, GPR75, GRB2, GRIN2C, GSN-AS1, H3C6, H4C2, H4C6, HACD3,
HDGF, HFE, HIVEP2, HMGB1, HMGCS2, HMGN2, HMGN5, HOXC5, HUWE1, HYAL1, HYI, IFNA14, IKZF4, IL22, IL25, IL3, IMP3, IQGAP1, ISL1, KANK1, KAT8, KCNH2, KCNJ10, KCTD2, KIR2DL3,
KIR3DX1, KLHDC4, KRTAP5-9, LIMS3, LINC00652, LOC100507619, LOC441601, LPCAT4, LRRC23, LRRC61, LTK, LUZP4, MAB21L4, MAP2K2, MAS1, MAST4, METTL22, METTL5, MSRB2, MTREX, MYH4, NAA11, NBL1, NCAPD3, NCF1C,
NEFM, NEUROD4, NIF3L1, NOL12, NOS3, NPFF, NPTXR, NPY6RP, NR2C1, NR6A1, NRDC, NSL1, NUP88, OGFOD1, OPRM1, OPTN, OR10H3, OR1A1, OR1D2, OR1F1, OR2H1, OR5I1, OR6A2, OR7A17, OR7A5,
OVGP1, PAGR1, PAH, PART1, PCNA, PCSK7, PEX1, PGPEP1, PHGDH, PIGZ, PISD, PKMYT1, PLEKHM2, PLIN2, PNLIP, PNLIPRP1, POLB, POLG2, POLR3B, PPIA, PPP1R12B, PRAMEF12, PRDM11, PRDX2, PRR13,
PSMC5, PSMD14, PTPRD, PXN, PYCR3, R3HCC1, RANBP2, RBL2, RBM15, RBP4, REG1CP, RFPL2, RFPL3, RGR, RGSL1, RNF122, RNF17, RNF185, RPL12, RPL7A, RSRC2, RUFY3, SC5D, SCN11A, SDHAP1,
SEMA3C, SEMG1, SENP2, SLC17A7, SLC1A6, SLC39A1, SLC39A2, SLC6A15, SLC6A4, SLC6A5, SMG5, SNAP25, SNAPC5, SNTB2, SNX4, SP3P, SSB, SSTR2, SSX5, STARD8, STUB1, STX17, STX3, SUN1, SZT2,
TAAR2, TAAR3P, TARS2, TBC1D15, TBC1D9B, TEX13A, TEX261, TIMM17A, TJP2, TK1, TMC6, TMEM140, TMEM164, TMEM53, TMEM59, TNNI3K, TNP2, TPD52, TRAM1, TRPV5, TSFM, UBC, UBE2K, UPK2, UPK3A,
UQCRB, USB1, UTP20, VAC14, VDAC3, WNT6, XPO1, YJU2, ZBTB1, ZDHHC3, ZKSCAN3, ZNF148, ZNF154, ZNF195, ZNF221, ZNF287, ZNF35, ZNF384, ZNF395, ZNF44, ZNF507, ZNF544, ZNF586, ZNF614, ZNF835

Gene set: TP53RK knockdown 96h A375
